CPC009 HA1E 6H-BRD-K20914082-10.0
Homo sapiens, Enrichr library LINCS L1000 Chem Pert

Set type: genes differentially expressed after treatment with a drug or compound
Resource: https://clue.io/

Up-regulated or higher (42):
ABCA1, ADD3, ADRA1A, AMZ2, APC2, ATP6V0C, BBX, BNC2, BTD, CDKN1A, CILP, CRBN, DDX4, ECPAS, EID1, FKBP1A, FN1, GDI2, GLO1, GPATCH3, HSPG2, IDUA, IFNAR1, IGHM, ITGA10,
KIAA0753, KRT4, NFIB, NR0B1, NR3C1, NR3C2, POLD4, PTK2B, STK38, SYNGR3, TFDP1, TJAP1, TNK2, ULK2, ZNF783, ZNHIT2, ZSCAN12

Down-regulated or lower (30):
BID, CDC42, NHLRC2, CUL5, POLE2, ATXN2L, ABHD5, KCND3, ARHGAP25, DPYD, CLDN7, ZNF83, CLCA2, CACNB1, SEC61A2, EPAS1, ZNF821, SNTB2, INPP1, TMEM230, ASMT, CDC14B, HLA-DRA, DDX19A, PGRMC1,
NNT, CRLF1, ATP2B1, ENPP1, ADAMTS9
